CPC006 VCAP 6H-temsirolimus [ci779]-10.0
Homo sapiens, Enrichr library LINCS L1000 Chem Pert

Set type: genes differentially expressed after treatment with a drug or compound
Resource: https://clue.io/

Up-regulated or higher (83):
GFAP GJD2 NEU2 ABCA5 ADRA2B AKR1C3 ZNF821 ALOX5AP DDB2 LAP3 KCNK5 INF2 MEIS3P1 CDC25B AKT1 NRTN ITGB2 SGF29 PTPRJ HTR5A XBP1 CDKN2D CFLAR NRG1 JPT2
KAZALD1 IGFBP1 MAP2K2 APOC1 ST8SIA3 ARHGEF18 INPP5D CARD8 COL10A1 ADRA2A CDC25C AGXT NPHP4 BAIAP2 NBR1 HIGD1B ALG12 GTF2H2B IL22RA1 NOTCH1 PRDM5 ALDH18A1 REEP5 TCF12 FERMT2
NUDT2 COL4A3 DYRK2 SYK CAPN9 ABCA6 AAK1 SND1-IT1 TANC2 ABR ITCH SORBS3 DCAF11 CERS4 ESR1 TALDO1 PTPN21 MTMR7 DNTTIP2 PWP1 SKIC2 CAPN10 NCR3 RAP1GAP HAUS5
AASS ZNF83 PRKCI ING1 CDC14A COIL ENTPD4 KBTBD11

Down-regulated or lower (20):
ADCY2, HTR3A, AGL, BTC, ATP2B2, ZZEF1, CMAS, BNC2, ZPBP, APOOL, GINS2, ZSCAN16, BEX4, CTTN, ZYX, BDH2, ZSCAN12, IMPG1, DAXX, FN1
